# 18β-Glycyrrhetinic acid_NCI-H1573

Organism: Homo sapiens
Source: Harmonizome dataset Tahoe Therapeutics Tahoe 100M Perturbation Atlas
Set type: drug perturbation
Association: gene-drug perturbation associations by differential expression of gene following drug perturbation
Measurement: gene expression by RNA-seq

18β-Glycyrrhetinic acid perturbation in NCI-H1573 cell line (Tahoe Therapeutics)

Increased expression (100):
MT2A, SLTM, CXCL8, CD55, ELL2, GAPDH, SEMA3C, HSP90AA1, GRAMD1B, ARIH1, ATP2B1, CEMIP, LDHA, CYP24A1, SEC61G, NSUN6, STC1, NFKB1, CALM1, TES, AREG, ENO1, LAMA4, NAMPT, TOP1,
NR4A3, RPS3, PM20D1, ERRFI1, AKAP12, LOC112694756, ITGB1, THSD4, PDE4D, RPL23, CIB1, NR3C1, BMP6, RPL12, SIK3, BZW1, FAM13A, EXT1, EGR1, PITPNC1, COXFA4L3, IRS2, LMO7, FZR1, SAMD4A,
YBX3, RPLP0, NAP1L1, HOMER1, MYO1E, FTH1, RPS19, RAPGEF2, DOCK4, TNFAIP8, S100P, SMYD3, EZR, ITGA2, OXSR1, PLAUR, NEDD4L, TJP1, DSCAM, FAM110C, HSPD1, IMMP2L, RPS12, CSNK1A1, TPI1,
NFKBIZ, SON, ITPR2, RPS4X, RNF149, DNAJC1, FOS, EPAS1, SIPA1L1, NTN4, ATP13A3, MACC1, HIVEP2, PYGL, BLZF1, MPP2, SRGAP1, FTL, ZSWIM6, MSN, JUN, PCBP2, DAPP1, SIPA1L2, ATP11A

Decreased expression (100):
TXNRD1, EGFR, LRP1B, ERO1A, CEACAM6, HSP90B1, PTPRM, PTMA, AKR1C1, ACTG1, PPFIA1, PATJ, ASPH, PTGS2, PDIA3, RAB1A, TMSB10, ANKRD10, USP34, P4HA1, TMTC2, SLC7A11, CAMTA1, HDLBP, WASF2,
ZMYND8, KRT8, SCD, KRT7, ARHGAP32, SEC31A, HERC4, CANX, ADAR, CAPZA2, AGAP1, SLC38A1, GPC6, KCMF1, RAB10, PABPC1, BIRC3, LIMCH1, KDM2A, RPS25, STAT1, TRAF3, LRRFIP1, ANKHD1, HSPA5,
YEATS2, FNIP1, NDRG1, CCND1, ARFGEF2, AGR2, TNS3, SOD2, SPIRE1, SMG1, TBC1D22A, MYO1D, MCL1, RPL35A, MARK3, CTTN, CST3, HM13, TMEM165, RIN2, RPS23, MON2, ZKSCAN1, MKI67, ASH1L,
CES1, ACBD3, UBAC2, PPIB, PKM, S100A10, SETD5, CUX1, ABCC1, GOLGB1, MAML2, GULP1, AHNAK, KMT2E, CCNL1, KANSL1, DNAJC3, BIRC6, PTPN12, PRKCA, TMOD3, PDE8A, VOPP1, SBF2, EIF4A2
